# CPC005 A375 24H-l-168,049-10.0

Organism: Homo sapiens
Source: Enrichr library LINCS L1000 Chem Pert
Set type: genes differentially expressed after treatment with a drug or compound
Resource: https://clue.io/

Up-regulated or higher (80):
- ARHGAP28 (Rho GTPase activating protein 28)
- CYLD (CYLD lysine 63 deubiquitinase)
- ITGB1BP1 (integrin subunit beta 1 binding protein 1)
- SYNGR3 (synaptogyrin 3)
- MAP7 (microtubule associated protein 7)
- LY75 (lymphocyte antigen 75)
- REEP4 (receptor accessory protein 4)
- AASS (aminoadipate-semialdehyde synthase)
- PHKA1 (phosphorylase kinase regulatory subunit alpha 1)
- GYG2 (glycogenin 2)
- DBP (D-box binding PAR bZIP transcription factor)
- CDHR1 (cadherin related family member 1)
- MAPKBP1 (mitogen-activated protein kinase binding protein 1)
- ENPP1 (ectonucleotide pyrophosphatase/phosphodiesterase 1)
- EXOG (exo/endonuclease G)
- AKAP13 (A-kinase anchoring protein 13)
- PDGFRA (platelet derived growth factor receptor alpha)
- PRX (periaxin)
- TMEM230 (transmembrane protein 230)
- CUL9 (cullin 9)
- ERLIN1 (ER lipid raft associated 1)
- RREB1 (ras responsive element binding protein 1)
- ADAM28 (ADAM metallopeptidase domain 28)
- CBLL1 (Cbl proto-oncogene like 1)
- NPEPL1 (aminopeptidase like 1)
- ATP1B1 (ATPase Na+/K+ transporting subunit beta 1)
- ADAM11 (ADAM metallopeptidase domain 11)
- ABCC8 (ATP binding cassette subfamily C member 8)
- YWHAE (tyrosine 3-monooxygenase/tryptophan 5-monooxygenase activation protein epsilon)
- IKBKB (inhibitor of nuclear factor kappa B kinase subunit beta)
- CCND1 (cyclin D1)
- RBKS (ribokinase)
- DYNC1LI2 (dynein cytoplasmic 1 light intermediate chain 2)
- CEP76 (centrosomal protein 76)
- SMC1A (structural maintenance of chromosomes 1A)
- SERPINB13 (serpin family B member 13)
- ADGRG1 (adhesion G protein-coupled receptor G1)
- KRT4 (keratin 4)
- AMDHD2 (amidohydrolase domain containing 2)
- DTNA (dystrobrevin alpha)
- FRZB (frizzled related protein)
- TM9SF1 (transmembrane 9 superfamily member 1)
- HAVCR1 (hepatitis A virus cellular receptor 1)
- YME1L1 (YME1 like 1 ATPase)
- TNFRSF21 (TNF receptor superfamily member 21)
- PLCE1 (phospholipase C epsilon 1)
- TBC1D1 (TBC1 domain family member 1)
- RPA1 (replication protein A1)
- TCF12 (transcription factor 12)
- CDH3 (cadherin 3)
- ARID4B (AT-rich interaction domain 4B)
- PRPF18 (pre-mRNA processing factor 18)
- CALM1 (calmodulin 1)
- SOS2 (SOS Ras/Rho guanine nucleotide exchange factor 2)
- EXOSC4 (exosome component 4)
- BBLN (bublin coiled coil protein)
- GCLC (glutamate-cysteine ligase catalytic subunit)
- C2CD5 (C2 calcium dependent domain containing 5)
- ARTN (artemin)
- FSD1 (fibronectin type III and SPRY domain containing 1)
- CDC14B (cell division cycle 14B)
- CPD (carboxypeptidase D)
- EIF3M (eukaryotic translation initiation factor 3 subunit M)
- NEMP1 (nuclear envelope integral membrane protein 1)
- APMAP (adipocyte plasma membrane associated protein)
- PKLR (pyruvate kinase L/R)
- CEP72 (centrosomal protein 72)
- ASS1 (argininosuccinate synthase 1)
- ITCH (itchy E3 ubiquitin protein ligase)
- ITGB5 (integrin subunit beta 5)
- MLNR (motilin receptor)
- MAP2K7 (mitogen-activated protein kinase kinase 7)
- BMP7 (bone morphogenetic protein 7)
- PTMA (prothymosin alpha)
- ADCY2 (adenylate cyclase 2)
- TANC2 (tetratricopeptide repeat, ankyrin repeat and coiled-coil containing 2)
- ASRGL1 (asparaginase and isoaspartyl peptidase 1)
- TALDO1 (transaldolase 1)
- HLA-DRA (major histocompatibility complex, class II, DR alpha)
- OTOF (otoferlin)

Down-regulated or lower (35):
ACO2, ADRB2, ADSL, AHNAK, ARMCX6, ART3, ASAP3, BHMT2, BMP2K, CBLB, CCNC, CD47, CDO1, CENPC, COL8A1, DENR, DHRS2, DPM3, DRD1, DYNC2LI1, EML3, EPHA7, GP9, GPATCH8, GPD2,
HLTF, IGHM, KCNK10, KIF18B, MAP2K2, NOP14-AS1, RMC1, TOP2A, ZNF862, ZNF91
